# GABPB1

Organism: Homo sapiens
Source: Harmonizome dataset LINCS L1000 CMAP CRISPR Knockout Consensus Signatures
Set type: gene perturbation
Association: gene-gene associations by differential expression of gene A following perturbation of gene B
Measurement: gene expression by L1000 assay

GA binding protein transcription factor, beta subunit 1. This gene encodes the GA-binding protein transcription factor, beta subunit. This protein forms a tetrameric complex with the alpha subunit, and stimulates transcription of target genes. The encoded protein may be involved in activation of cytochrome oxidase expression and nuclear control of mitochondrial function. The crystal structure of a similar protein in mouse has been resolved as a ternary protein complex. Multiple transcript variants encoding distinct isoforms have been identified for this gene. [provided by RefSeq, Jul 2008] (NCBI Entrez Gene Database, 2553)

Increased expression (248):
NIBAN1, STC2, SLC25A46, CYP4B1, TXNDC9, ABHD3, PHACTR2, MAGEA3, PLIN2, ALOX5, TGM2, BIK, TPSAB1, ACKR3, ITGAM, LIMCH1, MECOM, MICAL2, NAT1, CYP2B6, HSPB8, TRIB3, PTER, CPA3, ASPN,
SOCS1, COX7B, DNAJA3, MXRA5, RNF6, ADGRF5, SLC38A1, PCNA, ADIRF, ETNK1, TOB1, MID1IP1, GUCY1A1, LRRC15, CRIP1, ENTPD1, SHTN1, IL6ST, ABAT, NIT1, FGFR3, SC5D, ANXA3, TPST2, SYT17,
ERBIN, RHOB, VCAM1, NAMPT, PIP, SLC1A3, H2BC12, PCDH17, C2CD5, SMARCC2, ARHGDIB, MAF, HPGD, NUAK1, TSC22D2, HMGCS2, TNS3, NNMT, WIPF1, COL11A1, CD163, DYNLL1, GPRC5A, MYO6, NDFIP1,
UCP2, PCLAF, SSX1, SEPHS2, EGFL6, PFDN4, MTCL1, CCDC86, PDCD10, FASTKD3, ZBTB18, CHP1, CAMKK2, SAMSN1, CHKB, CASP8, KCTD5, CFB, TSC22D1, ABHD4, CD58, SPRY1, COX6A1, MAGEA4, PPL,
FOXF1, MAGEA12, COL5A2, HSPA1A, MYB, HIRA, GCA, MITF, PGGHG, SNAP23, CHAC1, CHORDC1, HMGN3, RAPGEF5, MAOA, IMPA1, KMT5B, SLC30A1, TRIM8, DOCK9, SLC2A3, COQ10B, C5AR1, HPN, NDE1,
CLEC2B, GOLPH3, SLC7A5, RAB9A, CCNG2, GNAS, SLIT2, F13A1, PDGFC, TARS1, TGFBI, GARS1, RAB38, MMP2, CYBB, MRPS30, FOXF2, KRT18, SLC2A6, STK26, PMP22, TMEM126B, KPNB1, WSB1, CPD,
IL32, ECI1, AEBP1, IFT25, SLC38A2, ORAI3, ARF3, ADAM9, RPS27L, MBNL2, CCDC6, ELOB, MET, NR3C1, CTNNAL1, ALOX5AP, NXN, CP, CMTM6, GALNT7, TBC1D2, FZD7, UBE2D1, DLG1, ARHGAP29,
CITED2, NMU, H2BC5, ARID4B, COMT, C1D, MOB4, HACD3, SREK1, CCP110, PON2, EVA1B, DAAM2, SULF1, PLOD2, DCPH1, HEXIM1, LAMP2, MYOF, PXDC1, AZF1, RAB32, GULP1, NPTN, INPP4B,
NPL, PRKAR2B, ELOVL5, RARA, FPR1, NAA40, SCARB2, CTSH, PPIC, MSL2, PLEKHM1, SLC7A8, EVI2A, VAMP8, ATP5F1E, RNF13, S100A4, MNDA, MYCBP, SPAG7, PLEKHA5, WFDC2, CKS2, RAP2B, SERPINI1,
KIF5B, MID1, WWC3, PUDP, FADS3, COL4A5, SYNGR2, ATP6V1C1, ANKRD27, PLXNC1, HSPE1, RAD23B, CORO1B, PPP2R5E, SLC2A1, TYROBP, PLAGL2, SHROOM2, DCHS1, RIN2, NUSAP1, ARPC2, CTSK

Decreased expression (250):
SFRP1, RPS4Y1, GABRP, IMPDH2, ASRGL1, BAMBI, RARRES1, CCN2, PEG3, IFRD2, EIF1AY, S100P, KRT14, KDM5D, CYB561, ITGA6, TFF1, AKR1B10, GMDS, ADAT1, PDE4B, INAVA, SRPX, ID4, SRC,
FBL, H1-10, OXA1L, COPS7A, GRB7, EEF1D, PTGER2, TGFBR3, SLC25A6, CDC20, ATP1A1, PCSK1N, XPO7, LPIN1, IVNS1ABP, CD59, TIMM9, DDX3Y, CRISP3, NT5E, ACTA2, AGTR1, ECPAS, EIF3G, ANPEP,
SLC6A14, RPL14, RCAN1, PNMA8A, GAS1, GRWD1, SLC47A1, IGFBP6, SMAD3, FAM30A, NBPF10, DMTF1, ZFP36L2, EEF1A2, MIA, PUF60, PRMT1, RAB4A, KRT5, ABCF2, CCNB1IP1, CREB3L2, PABPC4, ADAM28, SDC1,
AZGP1, AOX1, PAPPA, NDRG1, BPHL, PSAP, NPRL2, ARID4A, RPL10, EPRS1, SLAMF7, NEBL, RPS6KA1, SERPINB6, PADI2, APOD, NPDC1, TCN1, EIF3I, SRM, CTSV, RBMX, ETFB, SOX10, SERPINB5,
LEFTY1, IKZF1, AKR7A2, SPHK1, TOMM20, PKP1, TIMP4, NDRG2, PRMT5, EXO1, AMZ2, TCEAL2, TM4SF1, SH3YL1, PRKCA, MUC5B, RNASET2, AHCY, DHX30, IGF1, MYBL2, CXCL12, PSMC3, RGS4, SNHG32,
CSGALNACT1, CBR3, PRPF31, BCR, EGR3, TRIM29, CRELD2, RBM34, BLMH, ID3, DDR2, CRYBG1, SERPINB2, ZNF331, CLDN8, PEBP1, RPS9, GLG1, JAK1, CRYAB, PALMD, ERP29, SCGB2A1, DIRAS3, LMNB2,
LGALS4, TECR, MGP, ANXA6, PYGB, PIM1, TPM2, POLD2, AKR1C2, AMPD1, CDC25B, NDN, PIP5K1B, ATP5F1D, DSG1, UBE2G2, TEX10, SKIC8, PSCA, FGF13, EDF1, ILF2, CHGB, MYBL1, AKR7A3,
NUDT11, ZNF451, NT5DC2, CEP15, BOP1, BIN1, CDCA4, IFI44L, GNLY, FLRT3, WASF2, SLC6A15, IMPA2, IPO7, PDK1, STUB1, VNN1, NME1, SEMA3B, FUS, NEFH, AOC1, KRT6B, EIF3D, CUTA,
NEFM, MEIS1, APEX1, BMP6, ILKAP, GSTA4, BIRC5, PITX3, PLK1, BBOX1, GPX7, SNRPA, COQ8A, OBSL1, CIAPIN1, ODC1, EPHB4, SMARCD2, KDELR1, FMO2, SNX17, RNASEH2A, DNM1L, LSM2, CA6,
DDOST, DLK1, RABAC1, FAM171A1, CLCA2, TPM4, USP9Y, STAT4, STAT1, RPS5, ABCA8, ERGIC3, PDZK1IP1, MEN1, LRRN3, TARDBP, AKR1C1, SLC6A8, ELOVL4, OGN, DEPTOR, MDN1, DAXX, OAS3, YKT6

Link: https://ncbi.nlm.nih.gov/gene/2553
